Gene list: Solanine
Species: Homo sapiens
Database: Enrichr library LINCS L1000 Chem Pert Consensus Sigs
Set type: genes differentially expressed after treatment with a drug or compound
Resource: https://maayanlab.cloud/sigcom-lincs/#/Download

Up-regulated or higher (248):
GALNT6, S100A8, CENPU, IFITM2, MECOM, LPAR1, SERPINA5, CTSK, GPRC5A, BACE2, MKNK1, TMEM106C, CRABP2, GREM1, F13A1, CRCT1, LOXL2, RIPK4, EPHB2, C3, CXCL12, SHB, ALDOB, FXYD5, PSG5,
PTPRD, CRYL1, NME4, ME1, PCK1, CA2, CDH16, CCN5, AQP3, IFITM3, MUC4, SMAGP, DEF8, CYP27B1, AKR7A2, CDKN2C, MAP7, REG3A, MN1, CTPS1, DACH1, CALM3, KANK1, SPRR3, ABLIM1,
CYP1B1, LYPD3, HSPA4L, CA12, SLC2A1, UMOD, RNASE1, FZD2, RHOBTB3, DAB2, NDUFAF3, FOXF1, KLK10, PROM1, GAS6, HMMR, SLPI, PKP3, COMP, HSD11B2, COL9A2, S100A7, TP53I3, LAPTM5, LOXL1,
FGFBP1, DSC3, OLFM4, CMTM6, PRSS3, CDC20, VTCN1, UBE2L6, UTP18, AKR7A3, COL11A1, CAPG, RPIA, TPSAB1, CASP10, HBD, ELK3, SPRR1A, COL1A1, KRT15, INAVA, MFAP5, SPRR1B, ENC1, SPINK1,
ISLR, RAB25, CLCA2, LGALS1, LDLRAD4, PSCA, SERPINA3, KLK8, PGAM1, DENND1B, IPO13, MEIS1, COL1A2, SDC1, MBOAT2, SLC17A3, RARRES1, PXDN, PRKD3, SERPINB1, PCCA, BLNK, LAT2, BBOX1, ZFP36L2,
ICAM4, PENK, RHCG, CFB, TASOR, KRT19, IGFBP6, PRKCD, COL5A1, VDAC1, TMEM45A, HMGCS2, RECK, LRBA, CHST12, CD34, CRISP3, MXRA5, SFN, CDC14B, FZD7, ELF3, PCOLCE, ZNF395, QPRT,
DLGAP5, GNAS, EPCAM, KRAS, ITGB2, CST6, PITX1, ADM, NPRL2, CLTB, KIF2A, PDGFRA, IL13RA1, AOC1, VAMP8, CLDN4, HOXA10, RNF43, CHST15, NT5E, TEX10, TFF1, ALDH1A3, ZNF185, PRSS8,
CIAO3, CSTA, HOXC6, ADA, RCAN1, AMMECR1, DCN, ECM1, CTSZ, F12, KRT14, KRT5, IDH2, SLC22A5, CEACAM5, SERPINB5, CAPN2, PTGIS, PDZK1IP1, CILP, ITGBL1, KLK6, PKM, KRT6B, TPSB2,
PPP2R5E, GMPR, TACSTD2, CCNF, GATM, TLE4, LGALS4, EPHX2, LCN2, SLC2A5, S100A14, CDS1, FAT2, CENPF, COL3A1, PMM2, FIS1, REG1A, PXDC1, DNAJB1, TARBP1, PLA2G2A, DSG3, CLEC11A, SYT17,
CENPE, FUCA1, CRYBG1, LTF, TMEM97, COG2, MYO6, HOXB7, LAD1, DPEP1, CCDC81, NYNRIN, PI3, NCOA2, FERMT1, TMEM51, EMP3, LTBP2, HOPX, DNTT, S100A9, CLTC, DRAM1

Down-regulated or lower (242):
KLHL24, IFIT2, FAM131A, TTN, CYP4B1, YAP1, HIRA, RWDD3, ACKR3, SIAH1, SAT1, EGR2, TUBB2A, MNT, MX2, TGFBR2, HPCAL1, THBD, EIF1AY, CXCL1, ATP2B1, MICAL2, HMG20B, FOSL2, HSD17B6,
CHAC1, RIPOR2, MKNK2, HSPBAP1, MCTP1, RDX, DKK3, CHRDL1, LSM5, DST, ATP1A2, NR2F6, CCN3, DDIT3, TMEM158, ADGRL2, PTPRM, CDK2AP2, SCYL2, DHCR24, MAP4K4, ENDOD1, TNNC1, ZBTB16, ATP11B,
COL4A2, SEMA4C, NES, RPS4Y1, MAFB, CITED2, ARPP19, FUS, NFKBIB, ZNF589, ID4, PTPRE, HOMER1, PTBP2, ISG15, NTS, SLC33A1, SFTPA2, CTH, GNG11, RSAD2, SCAF4, PSPH, SNX7, CNPY3,
HPGD, CADM1, ANOS1, DCLK1, IFRD1, PLPP1, IFI27, FBXO11, PDE4DIP, GABRE, BCL2A1, CCL20, TBL1X, PDE4D, IFIT1, EIF5, ARL4A, TSC22D1, BEX3, PLN, IFI6, TEK, CDH5, HERC6, CALCRL,
MEX3D, NUDT9, IRS2, EIF1, ATP2A2, ID2, CHIC2, HAL, IFIT3, FXYD6, NELL2, RTN2, ACTA1, FOSB, BAX, ID1, MCOLN1, RMND5A, OAS2, LGALS3BP, RASIP1, PLS3, RAMP1, FEM1C, CELF2,
MEX3C, ALPL, STAB1, SPTSSA, AP1S2, BST2, OAS1, BCL6, PDLIM5, PTPRC, VWF, IER2, PACSIN2, CEBPG, ATF4, ZNF586, COXFA4, MYH11, ATF3, MAOA, CXCL13, ZNF532, HSD17B11, PWP1, BTBD3,
NRCAM, SOAT1, PIGA, FLNA, SQSTM1, FRAT2, DOCK4, GAB2, LY96, IFI44, EGR3, VAMP1, TLR2, HACD3, RPS6KA2, EGR1, MCAM, MBOAT7, MYL2, SHC1, ZNF217, TNC, PDE2A, MIS12, HMOX1,
PTN, BIRC2, GSTA4, NBPF10, TSPAN7, RABGGTB, C4BPA, ZNF304, NR1H2, PRDX2, HDAC9, ZNF432, PSAT1, TFF3, IFI44L, KDM5D, ZBTB18, RFC5, CPA3, MYBPC1, XAF1, ASNS, NPY1R, PDIA3, JOSD1,
SEC61G, ADGRF5, DDX3Y, RUFY2, CXCL8, NOTCH2NLA, PPP1R15A, ITM2A, NR4A1, MX1, ENTPD1, POGLUT2, EDNRB, DHRS2, ANKRD49, LMO4, TLR4, WIF1, ANXA1, PLP1, CISD1, HERPUD1, CD36, OLFML2A, DYSF,
GDF15, TRIM22, DNAJB9, BIRC3, HEY1, TOB2, AKAP13, EMCN, HGF, SCG5, GGCT, HERC5, GPM6B, IRF7, TCIM, KDM6A, CXADR
